# IFNAR2

Organism: Homo sapiens
Source: CM4AI KOLF21J CRISPRi Gene Perturbation Atlas, Harmonizome

Up-regulated genes (233):
BTK, RGS4, TRAK1, SPAG6, ADGRG1, TRIM15, SIN3B, CYP4B1, CXCR5, DNAJB13, FAM162A, KRT80, TARDBP, NEUROD2, TPSB2, SFTPB, VRTN, ULBP2, LRRC43, SLC35G1, TSBP1, ASIC3, EMX2, NWD2, OLFM4,
AMER3, UNC45B, MAST1, GGT6, KCNK7, SLC39A4, MROH5, SACK1A, GPR75, COX7B2, TAS2R31, HCST, ETV3L, UTP18, CCDC17, UPB1, CIMIP6, FOXC1, DDX59, TEX36, DCAF12L2, DPH7, PRSS54, AKR7A3, LRBA,
ZNF385B, DLG3, SLX1A, ZNF705G, TM4SF4, ACE2, WFDC13, TUBGCP3, ABCB11, GPR62, CD1C, GDF6, MYL5, SPINT2, THEM5, TMEM235, MMP20, ELAVL4, MEOX2, MATN3, CD22, CD6, TSPAN32, ERVFRD-1, ZMAT1,
ETV2, RPA4, ERAL1, LAMB4, PEX1, INSYN1, SUPT3H, ANKRD36, TMEM169, ULK4, AKAP11, IL9R, ALPG, MUC17, FAM180A, NSD3, RELN, ASB2, CHRD, VWA5B1, MYO7B, CCL27, ACSL5, C20orf202, SPATA25,
WT1, LY6K, SLC5A1, ICAM5, IL5, GMFG, LAMA4, PNMA6F, FUT3, CCL3L3, HTRA4, TIMM21, IZUMO3, CLEC4C, ASMT, STMN4, UNC13C, CRX, CTSF, WFDC10A, DNMT3L, MS4A4E, AKR7L, PRAP1, LY6G6C,
FNDC8, WDR38, PNMA5, SIGLEC16, SLX1B, POTEI, MAP4K3, RXFP2, UTS2, UBE2U, APOD, SEC63, PADI6, PCDHA2, ZMYND15, CATSPERH, MSLN, GLIPR1L2, OR2A5, FAM81B, TPMT, GBP2, PRB1, PSD2, HIBCH,
VAV1, ZNF638, SPINT4, BPIFB4, HTR1E, CYP4X1, GLYAT, BTLA, EOMES, GARIN6, TNR, FAM228A, KLHL6, NEU4, ACP2, GCM1, BRICD5, TREX2, OR2A1, CGB1, SRGN, PSMA3, SERPINA5, NIT2, PCDHGB3,
ZNF384, GPX5, SLC25A45, BHLHE40, OR4M2, RDH8, CHRNB3, ESM1, CXorf58, LOC124906010, PDK4, ASGR2, OR10A6, VCX3B, IL1RAPL2, FCGR2A, SLC7A11, OR2A42, SSMEM1, IL33, NR2E3, GBP5, HNF4G, ADAM20, AVP,
PHGR1, SCGN, PTK6, ZNF582, AJM1, ZNF598, CLEC4A, GRAPL, SP100, WNT4, NOTCH2NLB, FGD2, FOXE3, POU2AF1, CXCL1, LAX1, VIPAS39, ANKS4B, CLUH, PTH1R, PTTG2, PCGF6, ITGAM, SLC6A17, DRAXIN,
ODAPH, SMN1, BPIFB1, TCF7, A2ML1, YY2, R3HDML, TMEM132D
